KLF1 KO MOUSE GSE36427 CREEDSID GENE 1562
Mus musculus, Enrichr library TF Perturbations Followed by Expression

Study: GSE36427
Set type: genes differentially expressed after knockdown, knockout, mutation or overexpression of the named gene
Resource: http://www.ncbi.nlm.nih.gov/geo/

Up-regulated or higher (311):
Rnf6, Smim3, Bud31, Arhgap17, Pcyt2, Igf2r, Stk11ip, Ddrgk1, Samd8, Crnkl1, Sirt7, Ppp1r14a, Phlda1, Vps28, Minpp1, Mad2l2, Asns, Reln, Clta, Phactr2, Aldoa, Ypel5, Dusp16, RPS4XP3, Sec14l2,
Zeb2, Cep55, Eif2ak4, Sgce, Papola, Mthfd2, Rnf135, Dapk2, Bckdhb, Spag5, Fli1, Creg1, Gps2, Adgra3, Sra1, Fut8, Ralb, Fam117b, Zfand6, Actc1, Tmem9b, Slc15a4, Trib3, Phlda2, Pbx1,
Bhmt2, Cep41, Grina, Cited4, Ubxn1, Rb1, Gdpd3, Dcaf11, Bmp2k, Prpf8, Uty, Phlpp1, Slain2, Etfdh, Trim41, Myo5b, Taldo1, Selenbp1, Phc1, Tuba4a, Eapp, Ppp2r1b, Slc16a1, Rgs10, Mrpl45,
Acsm3, Galk2, Tnnc2, Tspan32, Thbs1, Dppa4, Dnajb4, Snx9, Rsu1, Dnajb2, Psmc3, Rab27b, Ankrd13a, Dyrk3, Cep70, Zfp1, Wdfy3, Malat1, Uba7, Cdk11b, Loxl2, Dnd1, Ccdc163, Zscan26, Ank3,
Acad11, St3gal6, Ppp4c, Igfbp1, Hsd3b1, Idi1, Zc3h18, Ddx4, Cdk2, Nid2, Klhl22, Plcl2, Fermt3, Otub2, Grap2, Plxnd1, Pabpc1, Irs2, Tpd52l1, Trim24, Plk2, Septin10, Frat2, Pan2, Dusp6,
Abhd4, Cdc25b, Fech, Bag6, Terf2, Cmas, Tenm3, Hoxa9, Acadvl, Tubg1, Racgap1, Dalrd3, Clybl, Basp1, Plac8, NR1I4, Scamp1, Rgs19, Papolg, Lyl1, Cited2, Ptger3, Vwf, Klf15, Btn1a1,
Maged1, Sri, Prpf6, Exoc7, Rabgef1, Pfkm, Ilk, Ltbp2, Gadd45a, Clic1, Ccng1, Fam43a, Psmd8, Nrip3, Gabarap, Hnrnpu, Hectd1, Gclm, Lrrc41, H1f2, Eipr1, Ppt1, Snap47, Dnttip1, Cald1,
Trim10, Cox6b2, Abcg2, Ndufa11, Tcf19, Itga2b, Id3, Gata1, Sap30l, Psmb2, Nsmaf, Tcf7l2, Sec13, Pacs1, Chka, Mdm2, Tuft1, Hhex, Kdm3a, Josd1, Pon3, Mrap, Etfbkmt, Ncapd2, Ssbp2,
Pigq, Cope, Ccnb2, Atp13a1, Golga2, CCNQP1, Gstz1, Rsl1d1, Trip6, Gpc4, Mta3, Pde9a, H2ax, Tpx2, Inpp5b, Tmcc2, Srebf1, Nfe2, Gucd1, Spry1, Cdkn1c, Peli1, Septin9, Ddx3y, Gkap1,
Mdk, Atosb, Mcm3ap, Smc5, Appl2, Plac1, Art4, Unc119, F2r, Llgl2, Cops4, Urod, Gypc, Cenpt, Trappc6a, Syncrip, Bco1, Kctd10, Fbxo6, Ostf1, Cntnap2, Trim28, Acaa2, Tnni3, Vangl1,
Pros1, St3gal5, H3c4, Cpsf1, Slc38a5, Grhpr, Fyn, Gatad2b, Pafah1b3, Wdr45, Uros, Nelfb, Anp32a, Rai2, Arhgdib, Hsd17b4, Asf1b, Hspa1b, Spats2, Ncoa3, Rab12, Rasa3, Atf7ip, Bace1, Aqp8,
Ndrg2, Pelo, Sec61g, Plgrkt, Slc3a2, Arhgap6, Copa, Ammecr1l, Cdc20, Specc1, Trrap, Lrrc42, Casp6, Klc3, Gpt2, Trpv2, Mcrs1, Mdfic, Mkrn1, Ccdc82, Tirap, Zfp93, Cwc15, Cnnm1, Ctnnbl1,
Man2c1, Phkb, Nrgn, Lgals1, Smdt1, Igf2bp2, Prdx3, Tubb6, H2az2, Fhod3, CSF2RBP1

Down-regulated or lower (228):
Abcb6, Abcg4, Ackr3, Acot11, Acp5, Acss1, Actr6, Acyp2, Adam10, Adcy7, Add2, Ahsp, Alad, Aldh9a1, Alg5, Ank1, Ankrd13c, Ankrd40, Ankrd49, Anp32b, Apeh, Apob, Arfgap3, Arl1, Arl6ip5,
Arl6ip6, Arrb1, Asb17, Atf1, B2m, B3galnt2, Bcap29, Birc2, Birc5, Blvrb, Bpgm, Cacna1g, Ccdc71l, Ccl3, Ccnb1ip1, Ccne2, Cd24a, Cdc50b, Cdc7, Chchd10, Col11a1, Commd6, Comt, Cop1, Csde1,
Ctbp1, Ctse, Cyb5r4, Cyp4b1, Dck, Dhh, Dhrs11, Dlk1, Dmtn, Dnaja4, Drap1, Dusp1, Echdc1, Eef1a2, Efhd2, Eif1ax, Eif4a2, Emc10, Ermap, Ermp1, Fads1, Fbxo33, Fbxo8, Fos, Foxn2,
Ftsj3, Gipc2, Gmpr, Gnl3, Hdac11, Hebp1, Hemgn, Hmgb3, Hnrnpf, Homer2, Hoxb13, Hprt1, Hrh4, Hspa12b, Htatip2, Icam4, Ifrd1, Inha, Ipo7, Ipp, Ireb2, Irf7, Isca1, Isy1, Josd2,
Kcnn4, Kel, Klf1, Klhdc2, Klhl21, Kmt5a, Kti12, L2hgdh, Larp1, Lbr, Lrrc56, Med20, Memo1, Mepe, Mgst3, Mmaa, Mrpl42, Mrpl9, Mst1, MT2A, Mtfr1, Mtm1, Ndufaf4, Ndufs2, NEPNP,
Nhp2, Nmd3, Nme3, Nmnat3, Noa1, Noct, Myc, Nsun2, Nudt19, Nup210, Olfm1, Opn3, Pabpc4, Pals2, Pheta2, Pigq, Pim2, Pklr, Plce1, Pld4, Plek2, Pnpla7, Pola1, Polr1d, Polr2k,
Pom121, Pou3f3, Ppid, Ppm1g, Prps1, Prr13, Psip1, Psmb7, Pth1r, Ptp4a3, Ptpmt1, Pycr2, Rabggtb, Raly, Rcn1, Rhd, Rhoa, Rhobtb2, Cck, Rmnd5a, Rpia, Rpl17, Saa1, Saraf, Scoc,
Selenot, Serpind1, Setd3, Sfr1, Sgk3, Spp1, Slc16a6, Slc20a1, Slc22a4, Slc25a37, Slc25a38, Slc25a46, Slc27a3, Slc4a1, Smco4, Snhg8, Sp3, Spns2, Srgn, Ssr3, Stx2, Tasp1, Tbc1d24, Tcp11, Tfam,
Tfdp1, Tfrc, Tinagl1, Tmc6, Tmed5, Tmem41a, Tmlhe, Trim59, Triobp, Tubgcp5, Txlng, Ubac1, Uchl3, Uchl5, Usp38, Utp18, Uxs1, Vma21, Wdr83os, Wnt7a, Xist, Xpot, Xrcc5, Ybx3, Zbtb1,
Zcchc9, Zdhhc14, Zmynd19
